Set: BRD-K93480852_-666_HEPG2_6.0_h_10.0_um
Species: Homo sapiens
Database: Harmonizome dataset LINCS L1000 CMAP Signatures of Differentially Expressed Genes for Small Molecules
Set type: small molecule perturbation
Association: gene-small molecule associations by differential expression of gene following small molecule perturbation
Measurement: gene expression by L1000 assay

Increased expression (70):
AKR1B10, ALDH1A1, ASNS, ASS1, ATF3, BACE2, BCAT1, BCL2A1, BHLHE40, C5AR1, CADM1, CARS1, CASP10, CCL2, CD55, CHI3L1, CHIC2, CLEC2B, COL6A1, COL6A2, CPVL, CXCL6, CXCL8, DDIT3, DDIT4,
DDX42, EGR1, EGR2, EGR3, ETV5, EVI2A, F2RL1, FOSL1, FOSL2, H2BC4, HAPLN1, HBEGF, HCAR3, HSPA13, IER3, KCNE4, KDM5D, KLF2, KLHL24, KRT7, LIMA1, MAFF, MAP1B, MAPKAPK2, MCOLN1,
NDUFS4, NIBAN1, NPTX2, PECAM1, PELI1, PHLDA1, PLA2G2A, PLAT, PTX3, RBP1, RGS5, SELENOP, SERPINE1, SHMT2, SYNPO, TFAP2C, TNFAIP2, TRIB3, VNN1, ZFP36

Decreased expression (48):
- CCDC92 (coiled-coil domain containing 92)
- METTL3 (methyltransferase 3, N6-adenosine-methyltransferase complex catalytic subunit)
- GPM6B (glycoprotein M6B)
- 1060P11.3
- CTSZ (cathepsin Z)
- KIF20A (kinesin family member 20A)
- AURKA (aurora kinase A)
- CTSV (cathepsin V)
- IGL (immunoglobulin lambda locus)
- SERPINA1 (serpin family A member 1)
- CEACAM6 (CEA cell adhesion molecule 6)
- GJA1 (gap junction protein alpha 1)
- GPER1 (G protein-coupled estrogen receptor 1)
- GRIA2 (glutamate ionotropic receptor AMPA type subunit 2)
- ZIC1 (Zic family zinc finger 1)
- BCHE (butyrylcholinesterase)
- CA2 (carbonic anhydrase 2)
- CD24 (CD24 molecule)
- STEAP1 (STEAP family member 1)
- PXMP2 (peroxisomal membrane protein 2)
- STRA13
- ADCY1 (adenylate cyclase 1)
- SERPINI1 (serpin family I member 1)
- TLE1 (TLE family member 1, transcriptional corepressor)
- LTF (lactotransferrin)
- PLEKHF2 (pleckstrin homology and FYVE domain containing 2)
- LTBP1 (latent transforming growth factor beta binding protein 1)
- RNF167 (ring finger protein 167)
- PIK3R1 (phosphoinositide-3-kinase regulatory subunit 1)
- SLC25A15 (solute carrier family 25 member 15)
- FASTKD5 (FASTK mitochondrial RNA regulator 5)
- REEP1 (receptor accessory protein 1)
- PLK1 (polo like kinase 1)
- COBL (cordon-bleu WH2 repeat protein)
- MAN1A1 (mannosidase alpha class 1A member 1)
- CNR1 (cannabinoid receptor 1)
- POLE2 (DNA polymerase epsilon 2, accessory subunit)
- STX1A (syntaxin 1A)
- MAT2A (methionine adenosyltransferase 2A)
- SFN (stratifin)
- SLC4A4 (solute carrier family 4 member 4)
- LPL (lipoprotein lipase)
- CHMP4A (charged multivesicular body protein 4A)
- GATA3 (GATA binding protein 3)
- SLC39A6 (solute carrier family 39 member 6)
- XYLT1 (xylosyltransferase 1)
- MMP9 (matrix metallopeptidase 9)
- PCDH9 (protocadherin 9)
